# Thiamylal

Organism: Homo sapiens
Source: Enrichr library LINCS L1000 Chem Pert Consensus Sigs
Set type: genes differentially expressed after treatment with a drug or compound
Resource: https://maayanlab.cloud/sigcom-lincs/#/Download

Up-regulated or higher (248):
ABLIM1 ACD ACOT7 ADA2 ADAMTS1 AGPS AIM2 AK4 AKAP12 AKAP8 ALB ALDH1A1 ALDH1A2 ALOX5AP ARHGEF3 ATP6V0E2 B4GALT5 BCL11A BIRC5 C1S C4BPA CADPS2 CASP10 CCL4 CCN5
CCNB2 CD200 CD38 CD40 CD48 CD70 CD74 CDC42EP4 CEP55 CFD CLTA CLU CNN1 CNOT4 COG7 COL18A1 COL4A5 COL4A6 COPS7A CRABP1 CST7 CSTA CTPS1 CTSC CTSG
CX3CL1 CXADR CXCL1 CXCL10 CXCL12 CXCL2 CXCL5 CXCL6 CXCL8 CYP4B1 DEFB1 DENND2D DEPP1 DIPK1A DNTT DRC9 EFR3A EIF2S3 EIF5 EIF5A ELANE ENO2 ESR1 FAM107A FBLN5
FEZ1 FGA FGB FGFR1 FGG FLI1 FOLR1 FOSB FUT8 FXYD6 GABRP GALNT14 GATM GCH1 GIMAP4 GNA11 GNAS GOLGA8A GOLGA8H GSTA1 GSTP1 GZMA GZMH HERC5 HGSNAT
HLA-DPA1 HLA-DPB1 HLA-DQA1 HLA-DRA HLA-DRB1 HLF HMGN3 HYOU1 IFI16 IFI27 IFI44L IFITM1 IFITM2 IFITM3 IGFBP2 IKBKE IL13RA2 IL2RG IL32 IMPDH2 INPP5F JCHAIN JPT1 KCNMB1 KRT1
KRT13 KRT14 KRT15 KRT23 KRT5 KRT7 KYNU LAIR1 LAMP3 LCN2 LGALS3BP LRIG1 LTF LY75 LYST MAL MAP2K6 MARCKS MELK MICB MNDA MSLN MST1 MUC16 MYO5C
MZB1 NCAM1 NCAPD2 NCAPH NES NHERF1 NID1 NKG7 NT5DC2 OAS1 OAS2 OSBPL10 OXA1L P4HTM PADI2 PAK1 PBX1 PDGFRL PDZK1IP1 PEG10 PFN2 PGD PI3 PLAC8 PLEKHB1
PLK2 PLTP PODXL PON3 PRF1 PROM1 PRPSAP1 PRTN3 PSMB4 PSMB8 PSMD11 PTGIS PTN PTPRK RAPGEF5 RARRES1 RBKS RBM3 RCAN1 RFC2 RFC5 RNF130 ROPN1B RRM2 RRS1
S100A8 SAMHD1 SERPINA1 SERPINB4 SERPINB9 SFRP1 SFTPD SLAMF7 SLC1A1 SLC2A5 SLC5A6 SLC6A14 SLC6A8 SLC7A7 SLPI SMC1A SNCA SORBS2 SORL1 SPAG5 SPOCK1 SPRR1A SPRR1B SPRR2B SPRR3
SUSD4 SUV39H1 SVIL SYNE2 TARBP1 TENT5A TFAP2C TFPI2 TGM2 TM4SF1 TNF TNFAIP2 TNFAIP3 TNFSF10 TPM2 TRIM14 TUBA1A TUBB UCHL1 WFDC2 WNK1 XCL1 ZC3H12A

Down-regulated or lower (247):
LGALS4, GADD45A, ATP1A2, DUSP4, ZNF281, MINDY3, AVPI1, FTH1, SIM2, ZNF395, ADGRF5, GPR88, HAUS3, ABCC3, THEMIS2, ASS1, RAMP1, THBD, S100P, KLF10, SATB2, SORD, SDC4, INHBA, KDM5D,
ANXA10, MICALL2, SAMSN1, MYBPC1, TSPAN8, MMP19, ANGPT1, POGLUT2, CHKB, TIMP3, TXNIP, UST, HBP1, EIF1AY, CTSD, CBLIF, NT5E, PCK1, TMEM123, DDX3Y, F3, PTGES, F2RL1, KCNE4, PLA2G12A,
GNAI1, DLC1, ADGRG2, FAP, MMP1, FOXF1, SDC2, AREG, LIN7C, COMP, INHBB, SYNDIG1, PPARG, CIB1, ID1, PHYH, JAM2, TMEM47, TFF1, EREG, LPAR1, AMIGO2, ID3, LEF1, ANPEP,
GPSM2, PMP2, HMOX1, CYP1B1, CHAC1, CKM, GATA2, SELENOF, PLOD2, LAMP5, LAMB1, TIPARP, CR2, MVP, PTK2B, HEPH, RPS4Y1, GABRA2, DDX21, HEBP2, TMED7, CLIC3, SCD5, LPL, DSP,
TRAPPC6A, PTPRC, KLHL41, P4HA1, RTN2, PRELID3B, ABCG1, PSD3, MMP11, IGFBP5, TM7SF2, NOTCH1, EXOSC4, COL6A3, METAP2, EPHA3, GPER1, PCDH17, PCSK1, SSBP2, CCNG2, TMEM50B, SEMA5A, NVL, SNAI2,
MOB4, MFAP3L, SC5D, ERBIN, COLEC12, SLC2A10, IRS1, TIMP1, FOXD1, BCAS1, THBS1, PRKCI, PKP2, RANBP9, ALG5, LIPF, TGFBI, SLC38A1, CST6, MAP1LC3B, MTCL1, EVI5, ELK3, TGFB1, KRT20,
LSR, AHNAK, PDE4DIP, ADAM9, SYNJ1, FBXO3, NBPF10, LMNA, SLN, AHNAK2, COQ8A, BCAR3, JUNB, FGF7, SH3BGR, HS2ST1, TSPO, CEMIP, CSK, PCCA, MYL2, GDF15, PMEPA1, TMBIM1, MB,
CPM, HES1, CD9, SLC16A6, ETS2, PLXNB2, MYO6, MED7, ANGPTL4, DLD, DLX2, GOLIM4, MT1M, AGR2, CSNK1E, MYL1, MAP7, TNNT1, LTBP1, LDHA, CDH1, PLA2G2A, PCDH9, PLAAT4, PDPK1,
PAEP, PDE8A, PLPPR4, WSB1, PHLDA2, GPR183, COL15A1, ZNF226, COX7A1, NDUFA6, MOK, POSTN, NDRG1, TIMM22, CCDC90B, TDO2, WTAP, NRP1, MCUR1, AHR, MYOT, RELB, FNBP1L, SERINC1, HPCAL1,
BAX, G0S2, CTSH, CAB39L, KCTD5, VEGFA, TRPM4, RAB13, THBS4, CAB39, ZNF432, CGA, SLC20A1, OLFML2B, ANXA4, DNAJB9, NPY, PRKAR2B, ITGAV, DNAJA3, CD36, PERP
